Organism: Mus musculus
Source: Enrichr library RNA-Seq Disease Gene and Drug Signatures from GEO
Set type: genes differentially expressed between conditions of a GEO RNA-seq study
Resource: http://www.ncbi.nlm.nih.gov/geo/

Up-regulated or higher (628):
Cmtr1 Isg15 Eif2ak2 Sav1 Golga3 Mx1 Wwp2 Cxcl16 Mxd1 Notch2 Adar Mpeg1 Slfn2 Itga5 Slc2a1 Plaur Fchsd2 Vim Ripk3 Dok2 Ogfr Myo5a Cdc42se2 Slc31a2 Atf3
Usp25 Phf11d Fkbp15 Anxa6 Ctsb Tspo Shisa5 Tec Fcho2 S1pr2 Ms4a6d Casp4 Cap1 Nrp2 Anpep Itga4 Mid1 Hk2 Riok3 Scpep1 Rasa4 AI607873 Ifi44 Marcks Hspa8
B4galt5 Rrp12 Dhrs9 Rasgef1b Akt3 Cttnbp2nl Pgk1 Rmdn3 Sbno2 Irak2 Usp18 Crem Skap2 Gbp2 Tpst1 Ptgs2 Arap2 Sdc4 M6pr Irgm1 Pml Litaf Wars1 Il1rn Esyt1
Ifi47 Atp6v0c Dhx58 Prdx1 Prr5l Phf11b Adam9 Trappc11 Bcl3 B4galt3 Slfn9 Znfx1 Rgs2 Tmbim6 Pgam1 Flot2 Pik3cd Cd274 Xaf1 Sp110 Trex1 Rab7 B3gnt2 Cep85 Lgals9
Cers6 H13 Tgtp1 Rgl1 Skil Tpp2 Mthfr Creb5 Htt Ncf1 Ifi211 Ptpn6 B2m Washc4 Capza2 Tor1aip1 Cxcl10 Daxx Stx7 Ifi203 Rnf213 Chd9 Arpc2 Bltp2 Eps8
Stat1 Aff1 BC005537 Ptpn1 Iigp1 Ccl2 Enc1 Psmb9 Snap29 Slfn4 Trim21 Casp8 Jund Ctdsp2 Gbp7 Coxfa4l3 C3ar1 Tox4 Actb Csf1 Slamf8 Ilrun Helz2 Ccnd1 Cd69
Atp7a Usb1 Mlkl Ms4a6c Ifih1 Uba7 Atp6v1a Ccdc25 Oas3 Gk Mgat1 H2-Q4 Tma16 Dock10 Sema4a Fbxl5 Snx2 Emilin2 Clic4 Mtmr14 Igtp Ube2d3 Gbp3 Ccl7 Arl8b
Rapgef2 Gbp9 Ikbke Parp10 Ifi209 Rhbdf2 Ccr2 Snx5 Psme2 Rtp4 Mpp1 Srgap2 Brd2 Slc28a2 Ppt1 Ikzf1 Ifit2 Themis2 Csrnp1 Bmp2k Cd180 Sp140 Mndal Vwa5a Batf2
Ccr5 Cndp2 Oasl2 Fez2 Ifi208 Samd9l Nampt Nt5c3 Lims1 Tiam1 Aftph Rab1a Nras Rbms1 Rnasel Prkx Napg Dck Ehd4 Lpin2 Igf2bp2 Il2rg Ctsz Sptlc2 Noc4l
Cd47 Coro2a Msn Gnaq Lpl Ndrg1 Agfg1 Fndc3a Tbc1d13 Actg1 Rere Dtx3l Etv3 Mt2 Il10ra Ifi205 Denr Ripk1 Parp3 Mcl1 Fcgr4 Oxct1 Smcr8 Ubc Trim25
Dnaja2 BC017643 Acsl1 Sppl2a Sod2 Gvin4 Ifitm3 Psmb10 Pfkfb3 Sdcbp Il4ra Trib1 Lgals3bp Bbx Slc12a7 Or2v1 Pnpt1 Nabp1 Slc31a1 Socs3 Plau Eloa Lyn Irf7 Ifi206
Oas1a Ednrb Ldha Fzd7 St6galnac4 Sp100 Zyx Arf6 Eeig1 Gtpbp2 Plekho2 Tarm1 Plekhm1 Ecm1 Ch25h Rap1gds1 Treml2 Lacc1 Map1lc3b Dennd1a Peli1 H2-D1 Ier5 Jak2 Zbp1
Ifit3 Nos2 Psmb8 Itgav Oasl1 Pdia3 Atf6 Tmem106a Slc30a1 Dab2 Spred1 Irf1 Lars2 Lamp2 Ero1a Plek Snap23 Susd6 Parp12 Dr1 Cyrib Arl6ip1 Cybb Jun Gyg1
Fgl2 Tor3a Pim1 Slfn5 Cd40 Oas2 C3 Socs1 Npc2 Tent5c Capn1 Slc23a2 Hk1 Iigp1c Rab5c Irf5 Ltbr Dbnl Ap1g1 Snx10 Tagap Slc2a6 Il18rap Rap1b H2-T24
Arf3 Irf2 Fcgr2b Gm29216 Slfn8 Cebpb Mt1 Ly6e Pirb Vcpip1 9930111J21Rik2 Ap1b1 Tmem229b Itpr1 Samhd1 Clcn7 Phc2 Myo1e Cd300lf Csf2rb Gja1 Tnfaip3 H2-K1 Dync1h1 Trip12
Psd4 Abcg1 Parp11 Fcgr1 Etnk1 Sat1 Lamc1 Cd83 Clec4n Tgm2 Serpina3f Sdc3 Cmpk2 Tnfrsf1a Ranbp2 Akr1a1 Rapgef6 Clec12a Gm7336 Tax1bp1 Ctsc Mov10 Bst1 Serinc3 Rnpep
Bach1 Bst2 Gvin1 Tpm3 Gpr146 Map3k3 Secisbp2l Arid5a Rgs1 Nrros Ccl4 Epsti1 Atp8a1 Itgb1 Actr3 Cdkn1a Gclm Pik3c2a I830077J02Rik Rigi Slamf7 Zfp36 Pgs1 Ddx60 Vav1
Naa25 Serpina3g Gda Upp1 Ube2l6 Rassf4 Calhm6 Gm5431 Lfng Max Vcan Cemip2 Lgals8 Tra2a Parp14 Cxcl9 Cyfip1 C1qb Maf Prr13 Tor1aip2 Parp9 C1qc Inpp5b Sik3
Psap Flii Ifi204 Diaph1 Rnf114 Ppp1r15b Mapkapk2 Rab43 Ifi213 Pla2g15 Pstpip2 Tab2 Bltp1 Gosr2 Cflar Ass1 Pkm Zc3h7a Cd53 Hk3 Trps1 Abl2 Tapbp Farsa Hprt1
Arel1 Atp1b3 G3bp2 Ccl12 Tfec Apobec3 Casp1 Tap2 Rap2c Mtdh Ctss Irgm2 Ccng1 Mvp Tgtp2 Rnf19b Furin Ubash3b Morf4l1 Stom Hspa5 Laptm5 Cmtm6 Xdh Zfand5
Slc37a2 Tap1 H2-T23 Plod3 Ldlr Zc3hav1 Hipk1 Csrp1 Gvin3 Ubr4 Fabp5 Gm12250 H2-T22 Sh3bgrl Hnrnph2 Gbp5 Trafd1 Pfkp Lcp2 Rpl3 Sting1 Mrc1 Tnfsf10 Myd88 Pi4ka
Siglec1 Slc40a1 Slc11a2 Axl Anxa7 Gatm Hipk3 Trim30a Tut7 Ptprc Btg1 Tlr7 9930111J21Rik1 Nod1 Tifa Slc26a2 Ctnnd1 Stx12 Sh3pxd2b Apaf1 Arhgef3 Herc6 Nlrc5 Psme1 Extl3
Rrbp1 Znrf1 Rsad2 Emb Icam1 Ywhag Stat5b N4bp1 Arhgdib Junb Gm17334 Abhd17c Lilrb4a Pnp Wfdc17 Gbp4 Klf6 Actr2 Trim12c Dcp2 Ly6a Ppp6r3 Irf8 Tnip3 Coa5
Ccr1 Gna13 Ralgds Tpi1 Slc15a3 Pik3r5 Itpkb Tgoln1 Cd86 Pdgfb Kif3b Mmp13 Atp11b Id2 Kctd12 Ninj1 Nfkb1 Gns Pcmtd1 Csf2rb2 Gvin2 Etv6 H3f3b Mdm2 Pik3ap1
Stxbp5 Trim30d Chmp4b Stx11 Krit1 Flrt2 Eef1a1 Acod1 Nr3c1 Hif1a Resf1 Tlr3 Stat3 Tnfaip2 Gbp6 Arf4 Dram1 Txnip Hsd3b7 Stat2 Picalm Tnf Basp1 Hck Ifit1
Cdc42ep2 Fcgr3 Atp6v0a1

Down-regulated or lower (614):
2510009E07Rik, 2900026A02Rik, 5031439G07Rik, 6430548M08Rik, Abcc1, Abcc3, Abhd12, Abl1, Abr, AC149090, Actb, Actn1, Actn4, Adam8, Adcy7, Adgre1, Afg3l2, Agap3, Agfg2, Ago2, Ahnak, Akap13, Akt1, Alcam, Aldoa,
Alox5ap, Amd1, Ampd2, Ampd3, Angptl2, Ank, Ankrd28, Ankrd52, Anln, Anp32b, Anxa1, Apbb1ip, Apbb2, Apobec1, Arap3, Arhgap22, Arhgap31, Arhgap4, Arhgap45, Arhgef1, Arhgef10l, Arhgef2, Arhgef7, Arl11, Arl4c,
Arrb1, Arrb2, Asap1, Atad2, Atp13a2, Atp13a3, Atp2a2, Atp2b1, Atp6v1b2, Atp8b4, Azin1, B4galt1, B4galt6, Baz1b, Bhlhe41, Bicd2, C5ar1, Cab39, Calcrl, Calm1, Calm2, Capn2, Caprin1, Cat, Cav2,
Cbx3, Cbx5, Ccdc50, Ccl9, Ccna2, Ccnd1, Ccne2, Cd14, Cd300a, Cd300lb, Cd300ld, Cd36, Cd44, Cd81, Cd84, Cd9, Cd93, Cdc25b, Cdk18, Cdk6, Cdt1, Cdv3, Cenpb, Cep250, Cerk,
Cgnl1, Chaf1a, Chd4, Cic, Ckb, Clec4d, Clip2, Cln8, Clspn, Cluh, Cmip, Cnbp, Colgalt1, Coro1a, Coro1c, Cotl1, Cpd, Cpt1a, Creg1, Csf1r, Cspg4, Ctnnb1, Ctsd, Ctsl, Cux1,
Cx3cr1, Cyth4, Dab2, Dag1, Ddb1, Ddi2, Ddx21, Ddx5, Dennd4c, Dgkd, Dgkz, Dhcr24, Dhrs3, Dhx9, Dmpk, Dnmt1, Dnmt3a, Dock5, Dock8, Dot1l, Dtl, Dtx4, Dusp3, Dusp4, Dusp6,
E2f1, E2f2, Eaf1, Eea1, Eef1g, Eef2, Efhd2, Ehbp1l1, Eid1, Eif3a, Eif3b, Eif4a-ps4, Eif4a1, Eif4b, Eif4g1, Eif4g2, Eif5, Elk3, Ell2, Eno1, Epb41, Epb41l2, Eprs1, Erdr1x, Esd,
Ets2, Etv5, Evi2b, Fads1, Fam168b, Fam20c, Fasn, Fen1, Fermt3, Fgd3, Fgd4, Fhod1, Fkbp5, Flna, Fmnl1, Fnbp1, Fnbp1l, Fndc3b, Fnip2, Frrs1, Fth1, Ftl1, Fus, G3bp1, G6pdx,
Galnt6, Gapdh, Gart, Gas6, Gclc, Gcnt1, Gdi2, Git1, Glud1, Glul, GM15662, Gmip, Gna12, Gnl3, Gnpda1, Gpnmb, Gpr137b, Gpx1, Gramd1b, Grk2, Grn, Gsn, Gsr, Gtf2i, Gusb,
H2az1, H6pd, Hdac5, Hdgf, Hells, Hip1, Hjurp, Hmga1, Hmga2, Hmgb1, Hmgb2, Hmox1, Hnrnpa0, Hnrnpa1, Hnrnpa2b1, Hnrnpab, Hnrnph1, Hnrnpk, Hnrnpl, Hnrnpu, Hsp90aa1, Hsp90ab1, Hspa4, Hspa9, Hspd1,
Hvcn1, Iars1, Idh1, Igf1, Igf2r, Il10rb, Il17ra, Incenp, Inf2, Inpp5d, Inppl1, Ints6l, Ipo5, Ipo7, Iqgap1, Iqsec1, Irf2bp2, Itga6, Itgb2, Itpr3, Itsn1, Ivns1abp, Jade2, Jag1, Jmjd1c,
Kcnab2, Kcnn4, Kctd12, Kdm2b, Khsrp, Kif21b, Kif23, Kif5b, Kmt5a, Kpna2, Kpnb1, Kras, Larp1, Larp4, Lars2, Lasp1, Lat2, Lcp1, Ldha, Ldlrap1, Lgals3, Lhfpl2, Lipa, Lmna, Lmnb1,
Lonrf3, Lpl, Lrch4, Lrp1, Lrrc8d, Lrrfip1, Lsp1, Luzp1, Lyz2, Macf1, Madd, Mafb, Mafg, Map2k3, Map7d1, Mapk14, Mast3, Mat2a, Maz, Mbnl1, Mbp, Mcm2, Mcm3, Mcm4, Mcm5,
Mcm6, Mcm7, Mef2a, Mef2d, Mfhas1, Mfsd12, Mgat4b, Mgat5, Mid1ip1, Mink1, Mki67, Mknk2, Mlec, Msh6, Msmo1, Msr1, mt-Atp6, mt-Co1, mt-Co2, mt-Cytb, mt-Nd1, mt-Nd2, mt-Nd4, mt-Nd5, Mtss1,
Mvb12b, Myadm, Mybbp1a, Myc, Myh9, Myo1c, Myo1f, Myo7a, Myo9b, Myof, Naa50, Nap1l1, Nav1, Nav2, Nbeal2, Ncapd2, Ncapg2, Ncoa3, Ncoa4, Ncor2, Nek9, Nfam1, Nfatc2, Nfatc3, Nfe2l1,
Nfic, Niban1, Niban2, Nisch, Nlrp3, Noc2l, Nolc1, Nop2, Nop56, Npc1, Npm1, Nrp1, Nsd1, Nucleolin, Numb, Nup62, Ogt, Osbpl8, Otulinl, Oxr1, P2ry6, Pabpc1, Pald1, Pank3, Paqr7,
Parp1, Parvb, Pcdh7, Pcna, Pds5a, Pdxk, Pea15a, Peak1, Peds1, Pfn1, Pgd, Pgk1, Pid1, Piezo1, Gpi1, Pik3cg, Pip4k2b, Pip5k1c, Pitpna, Plau, Pld4, Plec, Plekhm2, Plekhm3, Plin2,
Plk2, Plp2, Plxna1, Plxnb2, Plxnd1, Pmp22, Pold1, Polr1a, Polr2a, Por, Ppp1r9b, Prc1, Prex1, Prkar2a, Prkcd, Prkch, Prpf8, Prrc2a, Prrc2b, Prrc2c, Ptbp1, Ptma, Ptpn12, Ptpn7, Ptpra,
Ptpre, Pxn, Rab32, Rab3gap2, Rack1, Rad21, Ralgapa2, Ran, Rap2a, Rap2b, Rasa3, Rassf3, Rassf8, Rbpj, Rcc2, Rgs2, Rhob, Rnf149, Rnh1, Rock2, Rpa1, Rpl4, Rplp0, Rps8, Rpsa,
Rrm1, Rrm2, Rsl1d1, Rsrp1, Rtn4, S1pr1, Sash1, Scaf11, Scd2, Sec14l1, Sema4d, Sephs2, Serbp1, Set, Setx, Sh3bgrl2, Sh3bp5, Sin3a, Sipa1, Sirpa, Slbp, Slc12a6, Slc16a10, Slc20a1, Slc23a2,
Slc25a37, Slc27a1, Slc36a1, Slc38a1, Slc38a12, Slc38a2, Slc3a2, Slc43a2, Slc48a1, Slc6a6, Slc6a8, Slc7a1, Slc7a8, Slco4a1, Slk, Smc4, Snx1, Snx30, Snx8, Soat1, Son, Specc1, Spp1, Sptan1, Sqle,
Sqstm1, Srebf2, Srrm2, Srsf1, Srsf2, Srsf6, Srxn1, Ssh2, St3gal5, Stab1, Stard9, Stat6, Stk10, Stk17b, Stk4, Stmn1, Swap70, Syk, Syncrip, Syne3, Tagln2, Tardbp, Tcirg1, Tfdp1, Tgfbi,
Tk1, Tkt, Tln1, Tlr13, Tlr2, Tlr4, Tm6sf1, Tmbim1, Tmem43, Tmpo, Tmsb4x, Tnfrsf11a, Tnfrsf1b, Tnip1, Tnpo1, Tns3, Top2a, Topbp1, Tor4a, Tpcn1, Tpt1, Trem1, Trim28, Trim35, Trim8,
Trmt2a, Tspan14, Ttc7, Tuba1b, Tuba1c, Tuba4a, Tubb5, Tubb4b, Tubb6, Tulp4, Txnrd1, Uba2, Ubb, Ubr2, Ubr5, Ubtf, Uck2, Uhrf1, Usp1, Vasp, Vat1, Vdac2, Vsir, Wasf2, Wdr26,
Wdr81, Wdr91, Wipf1, Wnk1, Xpo1, Xpot, Xylt2, Ykt6, Ywhah, Zeb2, Zfand2a, Zfp36l2, Zfp710, Zmiz1

Gene set: IFNg Primary bone marrow-derived macrophages (BMDM) 3 hrs GSE77885
Study: GSE77885
